Tazarotene_NCI-H1792
Homo sapiens, Harmonizome dataset Tahoe Therapeutics Tahoe 100M Perturbation Atlas

Tazarotene perturbation in NCI-H1792 cell line (Tahoe Therapeutics)

Set type: drug perturbation
Association: gene-drug perturbation associations by differential expression of gene following drug perturbation
Measurement: gene expression by RNA-seq

Increased expression (100):
- P4HB (prolyl 4-hydroxylase subunit beta)
- IGFBP3 (insulin like growth factor binding protein 3)
- ITPR1 (inositol 1,4,5-trisphosphate receptor type 1)
- AKAP12 (A-kinase anchoring protein 12)
- CAMK1D (calcium/calmodulin dependent protein kinase ID)
- VEGFA (vascular endothelial growth factor A)
- MTSS1 (MTSS I-BAR domain containing 1)
- MYC (MYC proto-oncogene, bHLH transcription factor)
- PITPNC1 (phosphatidylinositol transfer protein cytoplasmic 1)
- EGR1 (early growth response 1)
- AGAP1 (ArfGAP with GTPase domain, ankyrin repeat and PH domain 1)
- RABGEF1 (RAB guanine nucleotide exchange factor 1)
- HIVEP2 (HIVEP zinc finger 2)
- FN1 (fibronectin 1)
- NPAS2 (neuronal PAS domain protein 2)
- NDRG1 (N-myc downstream regulated 1)
- SDK1 (sidekick cell adhesion molecule 1)
- PYGL (glycogen phosphorylase L)
- ITGB3 (integrin subunit beta 3)
- AKAP13 (A-kinase anchoring protein 13)
- AADAC (arylacetamide deacetylase)
- TGM2 (transglutaminase 2)
- ZFP36L1 (ZFP36 like 1 zinc finger CCCH-type)
- SGIP1 (SH3GL interacting endocytic adaptor 1)
- FAM20C (FAM20C golgi associated secretory pathway kinase)
- HMGCS1 (3-hydroxy-3-methylglutaryl-CoA synthase 1)
- GYS1 (glycogen synthase 1)
- CMIP (c-Maf inducing protein)
- GREB1L (GREB1 like retinoic acid receptor coactivator)
- PHLDA1 (pleckstrin homology like domain family A member 1)
- IL1B (interleukin 1 beta)
- MACF1 (microtubule actin crosslinking factor 1)
- GALNT18 (polypeptide N-acetylgalactosaminyltransferase 18)
- OPTN (optineurin)
- JARID2 (jumonji and AT-rich interaction domain containing 2)
- EGFR (epidermal growth factor receptor)
- ZMIZ1 (zinc finger MIZ-type containing 1)
- SCD (stearoyl-CoA desaturase)
- PGM3 (phosphoglucomutase 3)
- CYP51A1 (cytochrome P450 family 51 subfamily A member 1)
- NFATC2 (nuclear factor of activated T cells 2)
- NCOR2 (nuclear receptor corepressor 2)
- PMM2 (phosphomannomutase 2)
- ESYT2 (extended synaptotagmin 2)
- CEMIP (cell migration inducing hyaluronidase 1)
- PDXDC1 (pyridoxal dependent decarboxylase domain containing 1)
- TMTC1 (transmembrane O-mannosyltransferase targeting cadherins 1)
- DOCK5 (dedicator of cytokinesis 5)
- C1R (complement C1r)
- FNIP1 (folliculin interacting protein 1)
- ATP2B4 (ATPase plasma membrane Ca2+ transporting 4)
- RAB7A (RAB7A, member RAS oncogene family)
- PRRX1 (paired related homeobox 1)
- NHSL1 (NHS like 1)
- TIMP3 (TIMP metallopeptidase inhibitor 3)
- ZNF146 (zinc finger protein 146)
- TNS1 (tensin 1)
- NLRP1 (NLR family pyrin domain containing 1)
- APBB2 (amyloid beta precursor protein binding family B member 2)
- P3H2 (prolyl 3-hydroxylase 2)
- NGRN (neugrin, neurite outgrowth associated)
- CYB5R3 (cytochrome b5 reductase 3)
- HDAC9 (histone deacetylase 9)
- RNF217 (ring finger protein 217)
- STC1 (stanniocalcin 1)
- FBN1 (fibrillin 1)
- PTGIS (prostaglandin I2 synthase)
- TIMP1 (TIMP metallopeptidase inhibitor 1)
- FAM107B (family with sequence similarity 107 member B)
- MYADM (myeloid associated differentiation marker)
- CDK14 (cyclin dependent kinase 14)
- NAV2 (neuron navigator 2)
- PDLIM5 (PDZ and LIM domain 5)
- MAGI2 (membrane associated guanylate kinase, WW and PDZ domain containing 2)
- F3 (coagulation factor III, tissue factor)
- PODXL (podocalyxin like)
- SH3RF3 (SH3 domain containing ring finger 3)
- ATP9A (ATPase phospholipid transporting 9A)
- SREBF2 (sterol regulatory element binding transcription factor 2)
- ENO2 (enolase 2)
- SLCO4A1 (solute carrier organic anion transporter family member 4A1)
- SLC44A5 (solute carrier family 44 member 5)
- COL7A1 (collagen type VII alpha 1 chain)
- LRBA (LPS responsive beige-like anchor protein)
- ITPR3 (inositol 1,4,5-trisphosphate receptor type 3)
- SRGAP1 (SLIT-ROBO Rho GTPase activating protein 1)
- TNFAIP3 (TNF alpha induced protein 3)
- ERGIC1 (endoplasmic reticulum-golgi intermediate compartment 1)
- TINAGL1 (tubulointerstitial nephritis antigen like 1)
- ARL4C (ARF like GTPase 4C)
- IGF2 (insulin like growth factor 2)
- ABL2 (ABL proto-oncogene 2, non-receptor tyrosine kinase)
- TMEM165 (transmembrane protein 165)
- SEPTIN9 (septin 9)
- FAM193A (family with sequence similarity 193 member A)
- ETS1 (ETS proto-oncogene 1, transcription factor)
- SEC24A (SEC24 homolog A, COPII component)
- ASCC3 (activating signal cointegrator 1 complex subunit 3)
- ZFYVE16 (zinc finger FYVE-type containing 16)
- UBAP2 (ubiquitin associated protein 2)

Decreased expression (100):
GAPDH, HSPA5, HSP90B1, NAMPT, CD44, FTL, PDE4D, VIM, TMSB10, PTMA, FNDC3B, KDM3A, HIF1A, SOD2, RICTOR, IER3, RBM39, CANX, AHNAK, PABPC1, NCOA7, RPS24, RPLP1, OGA, PRELID2,
CXCL8, PARD3, CDH2, ELL2, BASP1, NAP1L1, USP3, ERO1A, ITGB1, RPL35A, RPLP0, UBR5, MT2A, FAM13A, H1-0, GPC6, LMAN1, HSP90AB1, RPS21, PDIA4, RAB1A, IMMP2L, PDIA3, RPL32, COXFA4L3,
ATP13A3, RPS11, TXNRD1, RPS8, KMT2C, RPS19, STRN3, SMAD3, TPT1, YBX1, PTGS2, MARCHF6, UBC, CSGALNACT1, RPL23, ADD3, MAP4K4, EIF1, TMEM263, RBMS3, WAC, MAP3K2, RPL34, NIPBL, MKLN1,
SLC38A1, HSPD1, WSB1, RAB27B, SPRED2, MARCKS, PGK1, ENO1, MAP1B, GPHN, ZEB1, RPLP2, ZNF292, WDR45B, RPL12, GNAS, USP34, RPS6, HNRNPA2B1, HDLBP, RLF, ROCK1, RPS25, RPL19, YBX3
